Set: Ethylestrenol-390 mg/kg in CMC-Rat-Liver-1d
Species: Rattus norvegicus
Database: Enrichr library DrugMatrix
Set type: genes differentially expressed in rat or human cells and tissues after a compound
Resource: https://ntp.niehs.nih.gov/drugmatrix/

Up-regulated or higher (290):
Abcb6, Abcc2, Abhd14b, Acox1, Acox2, Acsm2, Adh4, Adi1, Agt, Ahcy, Akr1a1, Akr7a3, Alad, Alas1, Alb, Aldh6a1, Alg5, Amacr, Anapc5, Ang, Anpep, Aox1, Apoa2, Apoc1, Araf,
Arhgap11a, Arl6ip5, Atp5f1a, Atp5mc1, Atp5mc2, Atp5mc3, Atp5pb, Atp5po, Babam2, Bach1, Banf1, Bcap31, Bkgd, Bola1, Bola3, Bri3, C1qbp, C3, Ca3, Cacybp, Calm2, Calm3, Casp4, Cavin3, Cbs,
Ccl22, Ccna2, Cd14, Cdh1, Cdk1, Cept1, Cisd1, Clcn1, Cltc, Cnp, Cnppd1, Cox5a, Cox7b, Creg1, Crem, Ctbp1, Cth, Ctsc, Ctsd, Cxxc5, Cyb5a, Cycs, Cyp1a2, Cyp2c11, Cyp2c6,
Cyp2e1, Cyp3a18, Cyp3a23-3a1, Cyp3a9, Cyp4f6, Dctpp1, Ddc, Ddx6, Dhrs3, Dpyd, Dpys, Dram2, Dus1l, Dynll1, Echs1, Eef1g, Eif2s2, Eif3h, Eif5, Enpp2, Enpp3, Ephx1, Esd, Fads1, Fah,
Fam111a, Fam120a, Fbxo9, Fgf2, Foxa2, Gars1, Gckr, Gfm1, Gjb1, Gsr, Gsta2, Gstm1, Gstt3, Gtf2h5, Gys2, Haao, Hadh, Hadhb, Hao2, Hectd1, Hibadh, Hmgb1, Hmgb2, Hmgcs1, Hmgn3,
Hnrnpa1, Hp, Hrg, Hsbp1, Hsd17b12, Hsd17b2, Hsd3b7, Hspe1, Icam1, Id2, Insig2, Jup, Kdelr2, Kifc1, Lamp1, Lgals8, Litaf, Lypla2, Lyplal1, Mal2, Map2k5, Mdh2, Mrpl10, Mrpl41, Mrpl53,
Mtarc2, Myo9b, Nae1, Ndufaf8, Ndufb5, Nedd4, Nfe2l2, Nlgn2, Nme1, Nop10, Nploc4, Npm1, Nqo1, Orm1, Osbpl9, Osgin1, Park7, Pbld1, Pcbp1, Pdcd6, Pdcd6ip, Pdia3, Pfdn1, Pgam1, Pgk1,
Pgrmc1, Pigr, Pitrm1, Plin3, Pnpla2, Pold4, Pon1, Ppp1cb, Ppp4r3a, Prc1, Prdx1, Prdx2, Psma1, Psma5, Psma6, Psmb10, Psmb3, Psmb7, Psmc1, Psmc4, Psmd2, Psme2, Psmg1, Pts, Rab5if,
Racgap1, Rack1, Ran, Ranbp1, Rbbp7, Rdh16, Rdh7, Reep6, Retsat, Rexo2, RGD1561181, Rheb, Rmnd5a, Rnase4, Rnh1, Rnpc3, Rpl10, Rpl10a, Rpl12, Rpl23, Rpl29, Rpl32, Rpl39, Rps10, Rps11,
Rps15, Rps17, Rps19, Rps3a, Rps5, Rps7-ps20, Rps8, Rpsa, Rreb1, Sdcbp, Sdhd, Selenof, Selenop, Selenow, Sephs2, Serp1, Serpina11, Serpina3c, Serpina3m, Slc10a1, Slc22a18, Slc25a3, Slc27a2, Slc38a3, Slc39a4,
Slpi, Smim7, Snrpel1, Snx3, Spc24, Srsf5, Stmn1, Sult2a1, Swi5, Syvn1, Tbce, Tcp1, Timm13, Tmem126a, Tmem150a, Tmem256, Tmt1a, Tpsb2, Tsen34, Tuba1b, Tubb4b, Tubb5, Ube2l6, Ubl3, Ubqln1,
Ugdh, Ugp2, UGT1A6, Ugt2b15, Uqcrh, Usp14, Usp5, Vdac2, Vmp1, Xpo1, Ybx1, Ybx3, Ywhah, Zfp36l1, Zwint

Down-regulated or lower (310):
Gnb1, Stard10, Ankrd13c, Timm8a1, Fabp7, Itih4, Tspan31, Pkig, Tsku, Pecr, Ttn, Dhtkd1, Apoa1, Grhpr, Akr1d1, Pck1, Manf, Ces1c, Tsc22d1, Adtrp, Kcna2, Sdf4, Carhsp1, Srd5a1, St3gal6,
Tgoln2, Ccl6, Nfib, Myh9, Gnmt, Sar1b, Vegfa, Ddx54, Stac3, Ccz1, Tat, P4hb, Popdc2, Sars1, Cisd3, Ppdpf, Dcxr, RGD1565157, Apoa5, Pemt, Spp2, Nit1, Acadl, Acaa2, Serpina3n,
Ndufb7, Lcat, Pabir1, Asic3, Abcb11, Nr0b2, Serpini2, Lhpp, Mrps35, Yrdc, Lamp2, Tars1, Lamtor2, Itih3, Depp1, Atp5mf, Hebp1, Cope, Prodh1, Asgr2, Cxcl12, Jagn1, Slc6a13, Zdhhc16, Fasn,
Txndc15, Laptm4b, Atp5f1c, Gstp1, Pah, Dgat2, Alcam, RT1-Da, Nrbp2, Ndufa3, Cdipt, Rnls, Acss2, Fabp1, Otc, Iah1, Fam98a, Mpnd, Pklr, Polg2, Acsl3, Ddx50, Ivns1abp, Urod, Ppp1r3c,
Rnaset2, Dync1i2, Rrbp1, Rab29, Serbp1, Gclm, Hspa8, Serpind1, Fkbp11, Gls2, Tyrobp, Gsta3, Ldhal1, Abcc6, Azgp1, Slc40a1, Derl1, Nme2, Uba2, Cfap20, Adora3, Nit2, Dio1, Stt3b, Prdx4,
Dusp11, Ebp, Sparc, Churc1, Msrb1, Col18a1, C1qc, Uqcrc2, Ttc13, Ctsf, Ibsp, Npc2, C9, Oaf, Fgf9, Cd74, Naxe, Tmem14c, Vkorc1, Mrps25, Snw1, Lman1, C4bpa, Gadd45gip1, Nsdhl,
Tspan12, Csrp1, Cdc50a, Plg, Pitpnb, Glod5, Hmga2, Mgst1, Tmed7, Zfand6, Hspa5, Etf1, Use1, Nupr1, Ldha, Cideb, Slc66a2, Nudt4, G0s2, Msmo1, Fads2, A2m, Tmem176a, Urah, Uqcc2,
Avpr1a, Nrep, Mrps7, Mrps5, Rnf139, Cmpk1, Rpl6, Cd302, Fetub, Lipc, Tmed9, Gcgr, Prkd3, Upb1, Cyp7a1, Sdhb, Serpina10, Proc, Arap1, Ndufb8, Mat1a, Gchfr, Comt, Prodh2, Sult1e1,
Acadm, Capn15, Pttg1ip, Gck, Mtarc1, Pon2, Itpa, Dynlt3, Echdc1, Pgcka1, Hnrnpk, Idi1, Copb2, Gda, Serf2, Csad, Scp2, Aldh3a2, Fndc3a, Psma4, Dlc1, C4bpb, Pmvk, Tm4sf4, Ei24,
Tfrc, Dmgdh, Tob2, Rbp1, Pccb, Ergic1, Ghdc, Vtn, Atp1b1, Vps25, Baat, Trir, Bcas2, Cyp2a2, Cyp51, Guk1, Cpb2, Bckdhb, Marchf6, Mbl1, Khk, Tacr1, Fth1, Cops9, SULT1C1,
Fundc1, S100a16, Kmo, Apcs, Tst, Sc5d, Herpud1, Gbe1, Sumo3, Bsg, Clk4, Trappc5, Tmbim6, Rbis, Tmem205, C2, Acsl4, Rps6, Acsl1, LOC120101643, Pnp, Cyp2c22, Mogs, Spcs3, Ndufa5,
Nap1l4, Lias, Ppp2ca, Cfi, Slc22a7, Pmpca, Yipf5, Hacl1, Asgr1, Txn1, Immt, Ldhd, Pxmp2, Echdc2, Adh1c, Necap1, HSD3B, Cp, Pxmp4, Gc, Rarres2, F10, Ftcd, Macrod1, Cdo1,
Hsd17b6, Yipf1, Sert1, RGD1309362, Vps51, Acly, C13h1orf115, Rnf19a, Tprg1l, Nipsnap1
